# CPC009 VCAP 24H-BRD-K94390040-10.0

Organism: Homo sapiens
Source: Enrichr library LINCS L1000 Chem Pert
Set type: genes differentially expressed after treatment with a drug or compound
Resource: https://clue.io/

Up-regulated or higher (42):
GHR, NAXD, APOE, ALPG, CDC25B, CYP1A2, WSB1, MSH6, CCNA2, ARHGAP28, CDKN2D, CLCN7, MPC2, PNLIPRP2, CDK2, BAX, NOTCH1, TMEM230, PMPCA, CDC14B, ADH5, EP400, LIMCH1, CBLL1, NR2F6,
ENPP1, ST3GAL6, CHRDL1, CA12, ALOX5AP, DSG2, CACYBP, KARS1, ITGB3, IFT122, GNB5, ASGR2, CBFA2T2, DNAJC9, HLA-DRA, AK2, CRBN

Down-regulated or lower (20):
- ARHGAP15 (Rho GTPase activating protein 15)
- ATP6V1E1 (ATPase H+ transporting V1 subunit E1)
- BCAR3 (BCAR3 adaptor protein, NSP family member)
- DECR2 (2,4-dienoyl-CoA reductase 2)
- DKK3 (dickkopf Wnt signaling pathway inhibitor 3)
- DTNA (dystrobrevin alpha)
- EED (embryonic ectoderm development)
- EIF4EBP1 (eukaryotic translation initiation factor 4E binding protein 1)
- GFI1B (growth factor independent 1B transcriptional repressor)
- HAVCR1 (hepatitis A virus cellular receptor 1)
- IL1B (interleukin 1 beta)
- NOP14-AS1 (NOP14 antisense RNA 1)
- PAFAH1B3 (platelet activating factor acetylhydrolase 1b catalytic subunit 3)
- RAB11B (RAB11B, member RAS oncogene family)
- RECK (reversion inducing cysteine rich protein with kazal motifs)
- SATB1 (SATB homeobox 1)
- ST7 (suppression of tumorigenicity 7)
- TNFRSF21 (TNF receptor superfamily member 21)
- TRPM3 (transient receptor potential cation channel subfamily M member 3)
- WASHC3 (WASH complex subunit 3)
